Organism: Homo sapiens
Source: Harmonizome dataset CM4AI KOLF21J CRISPRi Gene Perturbation Atlas
Set type: gene perturbation
Association: gene-gene perturbation associations by differential expression of gene A following perturbation of gene B
Measurement: gene expression by RNA-seq

Increased expression (214):
ASB15 PERM1 UCP1 KCNJ4 FNDC7 SSTR5 TAL2 SPINT3 RFPL3 SLC25A41 SLC25A47 PNMA5 SLC5A1 SCG2 ASPDH CELF6 CX3CL1 TRIM15 ADRB2 DGAT2L6 NCKAP1L GMFG MYL1 RXRG SLC10A5
ARSH PODN KRTAP13-4 TSSK1B OR6B1 BMP3 TAS2R13 LRRC63 RGPD3 UMODL1 TTLL2 LRRIQ4 S100A5 GPR37L1 PNOC SPINK14 DCST1 CPNE8-AS1 MIOX FCMR GATA4 PRDM7 DLK2 SAMD11 PGA3
ALG10B ALX4 CD300LF ROPN1B GARIN6 DEUP1 SOFU1 PLAAT4 CCN3 SQOR EIF2S3B SFTPA2 SAA4 CDK5R2 SRL SRPX2 GJA9 SIX6 HRH1 COL20A1 ABCC9 PDE6A HNF4A TAS2R5 CATSPERT
BHLHA9 AKR1D1 CCR6 TEX101 TUBA3D PCDHA8 OR2A1 CYP26C1 TNFRSF13B APOH DRD1 LMOD2 ALOXE3 CCL15 VWA7 MS4A1 ISL2 CYP26B1 APOC4 SPATA4 NIPAL4 VAX2 P2RX6 OXGR1 EBLN1
CTAGE4 CYSLTR1 CDHR5 OLFML1 PCDHGB4 SIRPD CHRNA6 FAIM2 MGP CCNA1 CLEC18B GJC2 GOLGA8R LRRC26 RAD9B CSF1R TMPPE PSG9 HLA-DQA1 CHIT1 PTPN20 HLA-DOB EPHA3 TPPP3 AGAP2
DLX5 NLRP14 DEFB134 ABCA10 CYP2B6 TGM1 IFNK OR14A16 SLCO1C1 TBC1D21 PRRX1 THEM5 ACKR2 POTEI HSF4 FUT6 CCDC166 NLRP8 TGM3 POPDC2 SMYD1 RASSF10 SHISA3 FOSL2 PKP4
SPAG4 WASHC1 DUSP18 GLRA1 SIRT7 PRMT2IP UGGT2 DHRS11 DPP10 ZNF17 NUDT14 ST6GAL1 CHN1 COG6 TTC39B XRCC3 CDCA4 QRICH1 CDKN3 PHPT1 CHRDL1 CDK5RAP3 AFTPH HS3ST4 COG3
CRIPTO3 NUP43 PPP1R1B HSD17B4 STK4 FAM110B LTF STX16 GRHL1 MST1R FPR1 CARHSP1 SEL1L3 RPH3A PNKD MARCHF3 ALG9 YAF2 NOTCH2NLC NBAS CISD1 CPLX1 TWNK NFATC1 TXNIP
HAT1 NCKAP1 DDX31 CEP43 SEMA4B PSRC1 STK32A TDRD3 NF1 PHIP KHDRBS2 STUM LARP6 AP4B1

Decreased expression (81):
C1QL3, SLC22A25, C3orf80, OPRK1, GP1BA, PTK6, C2CD2L, TMC3, SPX, ROBO3, SH3RF2, ACTL10, HIGD1C, TMEM225B, TRMT61B, UPK3B, FLRT3, CISH, SCD5, CFAP61, TMEM88, SNU13, WHAMM, GUCA1B, DNAJC19,
SELENOS, PRKAG2, MTHFD1, UBE2QL1, C16orf89, ARNT2, PPFIBP2, BLOC1S3, MRPL58, CFAP73, PPP2R3A, AHSA1, PRDM2, SYT17, PPP4R4, TRPM7, PDPR, BCAN, SIRT6, CD44, PPAT, MPP7, OVCH2, MFSD1, CDRT4,
TLNRD1, TRAPPC6A, MAPK8IP3, BST1, PPP2R5B, HM13, POLM, TMEM141, CACNA1G, NTF4, OXCT2, PRKCQ, CFAP91, ERMARD, PIGF, ADCY9, OCEL1, PRRG4, TXNDC11, RABL3, FBLN2, IQSEC1, SLC1A1, CLMN, SIRT5,
WDR59, USP11, E2F1, DLEU7, PRKACB, PEX13

Gene list: FAM167B
family with sequence similarity 167 member B (NCBI Entrez Gene Database, 84734)
